CPC014 ASC 24H-BRD-U86922168-10.0
Homo sapiens, Enrichr library LINCS L1000 Chem Pert

Set type: genes differentially expressed after treatment with a drug or compound
Resource: https://clue.io/

Up-regulated or higher (39):
- VAMP3 (vesicle associated membrane protein 3)
- CBR3 (carbonyl reductase 3)
- ERAP1 (endoplasmic reticulum aminopeptidase 1)
- CARMIL1 (capping protein regulator and myosin 1 linker 1)
- BTN2A2 (butyrophilin subfamily 2 member A2)
- TNFRSF4 (TNF receptor superfamily member 4)
- DERA (deoxyribose-phosphate aldolase)
- DDX31 (DEAD-box helicase 31)
- COPZ1 (coat protein complex I subunit zeta 1)
- DYNC1I1 (dynein cytoplasmic 1 intermediate chain 1)
- ELAC2 (elaC ribonuclease Z 2)
- UBQLN2 (ubiquilin 2)
- CD40 (CD40 molecule)
- GATA1 (GATA binding protein 1)
- DR1 (down-regulator of transcription 1)
- APOA1 (apolipoprotein A1)
- ADAMTS7 (ADAM metallopeptidase with thrombospondin type 1 motif 7)
- CALM1 (calmodulin 1)
- ITCH (itchy E3 ubiquitin protein ligase)
- CGGBP1 (CGG triplet repeat binding protein 1)
- ATP1A1 (ATPase Na+/K+ transporting subunit alpha 1)
- HNF4G (hepatocyte nuclear factor 4 gamma)
- ARHGAP6 (Rho GTPase activating protein 6)
- DNAAF2 (dynein axonemal assembly factor 2)
- DDX28 (DEAD-box helicase 28)
- SH3BP5 (SH3 domain binding protein 5)
- NR1H2 (nuclear receptor subfamily 1 group H member 2)
- AMDHD2 (amidohydrolase domain containing 2)
- CD4 (CD4 molecule)
- KBTBD2 (kelch repeat and BTB domain containing 2)
- ASPN (asporin)
- MYL9 (myosin light chain 9)
- CREB3L1 (cAMP responsive element binding protein 3 like 1)
- CASP6 (caspase 6)
- BMP15 (bone morphogenetic protein 15)
- KLF9 (KLF transcription factor 9)
- BCL7A (BAF chromatin remodeling complex subunit BCL7A)
- SMC1A (structural maintenance of chromosomes 1A)
- NPR2 (natriuretic peptide receptor 2)

Down-regulated or lower (47):
- CYP2W1 (cytochrome P450 family 2 subfamily W member 1)
- AMPD2 (adenosine monophosphate deaminase 2)
- GPD2 (glycerol-3-phosphate dehydrogenase 2)
- ATP6V0C (ATPase H+ transporting V0 subunit c)
- ZSCAN32 (zinc finger and SCAN domain containing 32)
- CRY2 (cryptochrome circadian regulator 2)
- ANGEL2 (angel homolog 2)
- EIF3M (eukaryotic translation initiation factor 3 subunit M)
- SNCA (synuclein alpha)
- PRKAG2 (protein kinase AMP-activated non-catalytic subunit gamma 2)
- STXBP2 (syntaxin binding protein 2)
- NRP2 (neuropilin 2)
- CCDC25 (coiled-coil domain containing 25)
- FDFT1 (farnesyl-diphosphate farnesyltransferase 1)
- GDI2 (GDP dissociation inhibitor 2)
- ARHGDIA (Rho GDP dissociation inhibitor alpha)
- RETREG2 (reticulophagy regulator family member 2)
- AMPD1 (adenosine monophosphate deaminase 1)
- CALM3 (calmodulin 3)
- ASRGL1 (asparaginase and isoaspartyl peptidase 1)
- ARHGAP35 (Rho GTPase activating protein 35)
- BICC1 (BicC family RNA binding protein 1)
- DRD1 (dopamine receptor D1)
- ITPR2 (inositol 1,4,5-trisphosphate receptor type 2)
- FXR1 (FMR1 autosomal homolog 1)
- RBM15B (RNA binding motif protein 15B)
- ATRX (ATRX chromatin remodeler)
- NRIP1 (nuclear receptor interacting protein 1)
- SLCO5A1 (solute carrier organic anion transporter family member 5A1)
- TRAM2 (translocation associated membrane protein 2)
- ELOC (elongin C)
- KIF5B (kinesin family member 5B)
- DYNC1LI2 (dynein cytoplasmic 1 light intermediate chain 2)
- APEX1 (apurinic/apyrimidinic endodeoxyribonuclease 1)
- FRMPD1 (FERM and PDZ domain containing 1)
- SMYD3 (SET and MYND domain containing 3)
- CORT (cortistatin)
- ALAS1 (5'-aminolevulinate synthase 1)
- ACAA2 (acetyl-CoA acyltransferase 2)
- PMP22 (peripheral myelin protein 22)
- NUP133 (nucleoporin 133)
- GHR (growth hormone receptor)
- ALDH6A1 (aldehyde dehydrogenase 6 family member A1)
- POP4 (POP4 ribonuclease P/MRP subunit)
- HNRNPA3 (heterogeneous nuclear ribonucleoprotein A3)
- KRT31 (keratin 31)
- GORASP2 (golgi reassembly stacking protein 2)
